Gene set: LY411575
Species: Homo sapiens
Database: Harmonizome dataset DeepCoverMOA Drug Mechanisms of Action
Link: https://pubchem.ncbi.nlm.nih.gov/compound/10435235
Set type: drug perturbation
Association: gene-small molecule associations by differential expression of gene following small molecule perturbation
Measurement: protein expression by mass spectrometry

High expression (100):
PPP2R3A, KCTD5, SET, FKBP1A, TET3, B2M, ANKIB1, TNFRSF21, TMEM98, PRELID3B, SPINT2, PIP4P1, ALPK3, PAFAH1B2, SEC11C, TOR4A, LIN7A, TNFRSF12A, SPCS1, SEC14L1, CAPNS1, CDIPT, SEMA3C, TTC39A, CD81,
MT-CO1, HSPA13, CRADD, TTC7B, C4orf33, MT-ATP6, TSN, MTMR3, YBX3, DEGS1, ANKRD39, XBP1, OCIAD1, FKBP2, BRCC3, MEMO1, TRIM41, ZFP1, TFCP2, IFITM3, TECR, SUMO1, CYP51A1, ZNF114, ICMT,
GNG5, UQCRQ, C1orf174, PEX5, PAQR7, MALSU1, UNG, CTSB, NAXE, ARHGAP18, RBM7, CAP1, RECQL4, SHROOM3, HNRNPA2B1, ADAR, SLC25A32, MTCH2, FAM241B, ABHD17A, NISCH, SLC39A3, DHX32, ORMDL1, SEC61A1,
WDR18, DTNB, TMEM9, CHCHD4, RPS27L, DIAPH2, PDCD11, NABP2, TRABD, CYFIP1, RETREG1, PDLIM5, POLR2H, MARVELD3, SGK3, PCSK9, FOXRED2, CHST14, LMAN1, CSTF2, CHPF, DCBLD1, EIF3I, GTF3C6, ANKRD26

Low expression (99):
RGS12, MTF1, JUN, PLEC, VPS72, CAPZB, TRIM62, TSC22D2, BRD8, PRR3, CMC1, ITPRIPL1, PIK3AP1, ZNF185, CNOT8, UQCC6, SLC25A33, TUSC2, KIF21B, SP110, P4HTM, PHLDB3, OPA3, MID2, OSTM1,
S100A5, TCP11L1, TGIF1, ZFP64, CAND2, SNRPF, GPSM2, MATR3, POMP, HCFC2, DEDD, IRF2, TRAF3IP2, PRKCG, LINS1, LARGE2, DIABLO, HSPH1, ARHGAP8, DDX3Y, ZNF346, TMEM102, RYK, TECPR2, SLC12A4,
USP30, VWA5B2, RGPD8, SMN1, JDP2, TATDN2, ARID4A, DIXDC1, OXNAD1, C2CD2L, ZNF561, ZNF264, NOAZFP, HSP90AB1, PRKD1, ARHGAP42, RBFA, MAX, MYC, CIRSR, KLHDC8B, REPIN1, ABRACL, TMOD1, ARFRP1,
CEP112, GRAMD2B, YJU2B, DONSON, KANSL2, RPS25, N4BP2, MYH11, KLHL13, IFT52, HINT3, EGR1, TPBG, PALB2, SLC25A21, MRPS18C, KDELR1, LAPTM4A, CCNT2, ANKRD40, MGRN1, ADAT1, ICAM5, DAB2
